Gene set: BOLA3-AS1-ASO_G0225439_06-DEGs
Species: Homo sapiens
Database: Enrichr library FANTOM6 lncRNA KD DEGs
Set type: genes differentially expressed after knockdown, knockout, mutation or overexpression of the named gene
Resource: https://fantom.gsc.riken.jp/6/

Up-regulated or higher (280):
ABHD3, ACER2, ADHFE1, AEN, AGPAT5, AGRN, ANKEF1, ANKRD42, AP1AR, ARRDC3, ATOX1, ATP6V0B, B9D2, BAG1, BBC3, BCL9, BLOC1S3, BNIP3, BOLA2B, BRD3OS, BSCL2, BTG2, BYSL, BZW2, C16orf46,
C20orf96, C8orf48, C9orf72, CCDC134, CCDC157, CCDC40, CCNB1IP1, CCP110, CDADC1, CENPX, CETN2, CFAP263, CFAP298, CFAP298-TCP10L, CHRNA5, CIART, CKS2, CLCN2, COIL, CPNE8, CRIP1, CSKMT, CYB5D1, CYSTM1, DALRD3,
DANCR, DHODH, DHRS7, DLX2, DNAI3, DNAL4, DOCK4, DPCD, DRC10, DZANK1, EFHC1, EFNA3, EFNA4, EIF3I, EPS8L1, F2RL1, FAM76A, FAM89B, FBXL13, FBXO45, FBXW9, FDXR, FJX1, FKBP1C, FNBP1L,
GAS5, GCA, GCSH, GFOD2, GLA, GM2A, GPC2, GRPEL1, GTF2B, H1-1, H1-4, H2AC25, H2BC15, H2BC26, H2BP1, HCST, HLA-F-AS1, HMGB3, HMGB3P6, HOXA11, HOXA3, HOXA6, HRAS, HSPE1, HSPE1-MOB4,
HSPH1, IFT22, INAFM1, IPO4, IRF2BP2, ISL1, JMJD1C-AS1, KATNB1, KBTBD3, KGD4, KIF27, KIF9, LBHD1, LDHB, LIN37, LINC01391, LMO4, LNC-LBCS, LPAR3, LRWD1, LSG1, LZTFL1, MAMDC4, MARS2, MBNL1-AS1,
MCAT, MEX3A, MICA, MIR191, MIR3188, MIR320A, MIR4449, MLF1, MORN2, MPHOSPH10, MPND, MPV17L2, MT1E, MT1X, MXI1, MYCBP, NARF, NME3, NME7, NOG, NOP16, NPC2, NRAV, ODAD4, ORMDL2,
OSCP1, OTUD1, OTULINL, PA2G4, PEG10, PEX16, PGPEP1, PHETA1, PHLDB3, PIERCE1, PIGA, PIK3IP1-DT, PIK3R3, PIM2, PLCD1, PLCXD2, PLD2, PLP2, POLR1G, POLR1H, PPDPF, PPM1D, PRDM1, PRKCD, PRR7,
PRSS3, PSENEN, PSME1, PTP4A1, RASSF7, RCL1, RELL1, RFX2, RGL2, RHEBL1, RHOF, RHOU, RNF122, RNU6-450P, RNVU1-15, RNVU1-21, RPGR, RPL14, RPL21, RPL22, RPL23AP57, RPL23AP79, RPL26, RPL37, RPL41,
RPL4P4, RPS12, RPS21, RPS25, RPS26, RPS27, RPS27A, RPS27AP12, RPS28, RPS3A, RPS4X, RPS4Y1, RPS9, RRM2B, RRP12, RRS1, RSPH9, RTN2, SALL1, SAMD15, SETD9, SINHCAF, SLC12A2, SLC1A1, SLC25A30,
SLC2A8, SLC43A2, SNHG1, SNHG7, SNHG8, SNORA26, SNORA57, SNORD12C, SPAG1, SPATA33, SQLE, STBD1, SURF2, SYCP2L, SYT11, TAP1, TIGAR, TLE3, TLR4, TMEM191C, TMT1A, TNFRSF10A, TPM3P9, TPRG1L, TRAF4,
TRAPPC2L, TRAPPC4, TRIM36, TUBB3, TWNK, UBIAD1, UBXN1, WDR12, WRAP53, ZFAS1, ZMYND10, ZNF20, ZNF276, ZNF28, ZNF286B, ZNF296, ZNF30, ZNF347, ZNF433-AS1, ZNF443, ZNF468, ZNF487, ZNF540, ZNF555, ZNF57,
ZNF677, ZNF695, ZNF737, ZNF749, ZNF836

Down-regulated or lower (614):
DLG5, NLRX1, ZFX, SNX18, CHRM2, CCDC80, NUAK2, MEIS2, THRB, SNTG2, GLRB, ADAMTS2, SLC4A4, HECW2, TBCK, GRIK2, DDX60L, SEPTIN9, LMF1, RAI14, ABHD2, RHBDF2, ANKAR, DCAF5, RNF213,
LOC101929710, ZDHHC1, ERMP1, PLPP4, JAK2, CD2AP, LRRC41, PTGFR, NHS, HS6ST1, B4GAT1-DT, ALOX12-AS1, ELOVL2, SACS, PARD3B, CAMKMT, MEF2C, RECK, GYG1, CHST15, LINC00680, ABCC1, CNTN3, TRAF5, IL27RA,
SLC13A3, KRIT1, TMEM131, WNT2B, HEG1, FBXL17, ASTN2, FAM167A, MAD1L1, FAM219A, SLC35G2, AMBRA1, TMEM9B-AS1, PRR12, ZNF37BP, EXOC4, HDAC4, TRAPPC9, IFI27L1, PNMA8B, CLYBL, RNF121, ASCC2, HSPB7, FGF13,
MAP4K5, SLC7A6, FNIP1, NPR3, VPS13B, RALB, KCNK2, WFDC1, CLSTN3, LARGE1, GNPTAB, PLEKHA6, MIPOL1, FAM120C, MRE11, TNC, IGF2BP2, APPL2, COL24A1, PPARD, MAMLD1, KLHL29, A2M, LAMA2, ADARB1,
NEK11, RNLS, NBEA, ARSK, ZHX2, ARHGEF11, PDXDC2P-NPIPB14P, SLC43A3, SH2B1, PODN, PAN2, FAT4, ABCC10, C1orf220, TENM3, KIF23-AS1, INVS, MTOR, LRP1B, B4GAT1, TRIO, GALNT14, LIG1, AGK, PEX14,
ZNF460, CCDST, EFCAB5, ATF6, DOCK10, ZNRF2, F3, UBAP1, TDRD3, PDE1C, RALGAPA1, ZNF474, STK33, L3MBTL2, BOLA3-DT, TBC1D1, RFX1, CORO2B, CXCL14, MAP2, SS18L1, ST6GALNAC5, PRKG1, VSTM4, EHBP1,
ADPGK, EVC, MAP3K5, HSPB8, GAB1, ZFYVE28, ORC3, KIF16B, TENT5B, PDE5A, LINC01085, ITGA10, DUSP1, NALF1, RGCC, SSC5D, IRAG1, CDH13, MGAT5, ANAPC2, SEMA7A, IGF1R, RIPOR3, SLC9A7, PRKDC,
IMPA2, ENOX1, KIAA1549, MIR99AHG, LFNG, SAMD11, CEP85, CIBAR1, KCNH1, SEMA6A, ATG2B, ANKRD36C, CHRM3, INHBA, GLIPR2, LOC100996437, PITPNM3, SPRY3, SMYD3, SYPL2, LEF1, USP20, TFPI, SLC15A3, WASF2,
GUSBP2, GATA6, SAP130, ASAP2, MAP3K4, TEAD1, LINC00467, MAGI1, PLXNC1, KCNMA1, DEAF1, USP32, ANKRD36, SHROOM3, LSAMP, RFTN1, SEMA3E, NCALD, KDM4B, TBC1D5, NIPAL2, ADAMTS14, BRIX1, OXTR, PRUNE2,
CPXM1, ZNF445, MPP4, HIF3A, EDNRA, EPHB1, LOC105378663, NFASC, DAAM2, PCED1B, LINC00937, EEPD1, ARHGAP35, TMEM119, XNDC1N, ADCY4, USP34, NBEAL2, SETBP1, UVSSA, PARVA, SNTA1, KLF12, RPH3AL, SLC9A1,
RHOBTB1, ARHGAP6, ADAM12, NLGN1, COL12A1, TAFA3, FZD7, DOCK2, MATN2, FGF1, LRRN4CL, SFXN2, GRIA4, COL27A1, EHMT1, NAV1, PHKB, CEP63, ABCC4, IL11, TMEM116, CDKAL1, FAM168A, TBX2-AS1, DNAJC13,
PSG8, SPATS2, HGSNAT, PARAIL, APBB2, TNFRSF6B, MON2, JAZF1, KIRREL3, ATXN1, ZMYND11, GNG12, SPEG, ZBTB20, MXRA5, WNT11, SMURF2, ADAMTS12, CNN1, AMZ1, FOSL2, APCDD1L-DT, NF1, SH3PXD2A, PPP2R5A,
SEL1L, RHBDF1, LPP, LDB2, POLQ, ARAP3, LOC105372522, MCTP2, PRKCA, XPO6, PTCH2, RCBTB2, BTBD19, MMP16, ABTB2, HSPA5, FRY, DSEL, TMEM121, KLHDC1, NEK1, UST, SLC41A3, PSG6, EOLA2-DT,
MOK, LOXL1, ERCC6L2, SLIT3, KCND3, STARD13, PATJ, ELN, PDXDC2P, CTF1, SMARCAL1, CDK14, SCN8A, COP1, TRERF1, DAPK2, DDAH1, TOP6BL, UTRN, HYCC1, PRKAA2, GRAMD1B, STMN3, ABCC3, WDR25,
CACNA2D1, PRKD1, LIMS2, CUEDC1, LBX2-AS1, SMG6, DPF3, CACNA1C-IT2, GPER1, PSMD5, TRAPPC11, DCLK2, HECW1, PCSK9, EBF3, PRSS35, SPSB1, SCUBE3, PTGER3, LIMS3, NR2F2-AS1, SSPN, KISS1, EGR1, RAB2A,
COL13A1, INPP4A, TRPC1, ATXN7L1, RANBP17, VTI1A, PCNX2, CPS1, MAPK10, SNAP25, KDM3B, SDC2, SH3RF3, KALRN, CLEC16A, SWT1, TMEM47, CADM1, RNF10, SOCS1, SLC7A8, MAN1C1, FAM216A, RNF157, PUM2,
LENG8, IARS1, LRRK2, ZC3H6, ANKRD36B, DAPK1, TMEM80, DGLUCY, GABPB2, RXYLT1, CHM, FAM66C, PTPRD, MASP1, ACAP2, ZNF618, PDGFD, USP40, ARSB, HSPB2-C11orf52, CTIF, DAB1, TPST2, C1QTNF5, MGLL,
P4HA3, SLC71A3P, CEMIP, MYO1D, GPHN, EFR3A, NLRC5, RPS6KA6, LINC00578, TMEM117, MYLK, BIRC6, BDKRB2, MYO9A, CRTC3, PARP12, MTMR10, DANT2, COL5A3, SAMD5, ZFHX4, HMCN1, LINC01119, TANC2, HSPG2,
AMPD3, PTPRM, STS, ANKRD12, GPCPD1, PPP6R2, SAMD4A, NYNRIN, NHSL2, IL21R, CTTN, ITGA11, SIPA1L1, ADAMTS15, PIGX, PEAK1, SEMA5A, PRKN, NLGN4Y, GLDN, QTMAN, CPLANE1, BCAP29, MACROD1, AIG1,
NPRL3, GPR161, PPP1R3F, CCDC91, PDGFRB, LOC154761, NTN4, FLRT2, DENND1A, ZC3H14, FBXO4, NDUFB1, KHDC1, NCKAP5, TIMP3, THSD4, PABPC4L, RAPGEF2, ZNF451, MAST2, RASAL2, TOM1, MALT1, KIF26B, TAF1A,
C1RL-AS1, DPH5-DT, TRNP1, FUT8, CLHC1, GRIA3, EXT1, TENT2, ZMIZ1, EPHA4, ZNF575, B3GNT9, LOC100130207, AGAP1, HACD1, BMP1, POFUT3, ANGPT1, IER3IP1, TBC1D19, PSMB2, PABPC1L, CDK6, MARK3, PDE7B,
SH3TC2, CHPF2, HERC2P9, HSPD1, VDR, DIAPH2, ELP4, PLPP3, IMMP2L, ACCS, HIVEP3, CRPPA, SERPINB9, FARS2, TXNRD3, SOCS2-AS1, DNAJC11, ANKRD11, PLCB4, APBA2, ATM, ECHDC2, OSR1, SLC38A6, NEGR1,
LINC01776, BHMT2, L3HYPDH, DUSP5, PDZRN3, TSPOAP1, WNT5A, TRIM55, S1PR3, FNDC3B, KCTD3, NPAS2, NAV2, RALGPS2, ATP2B4, ST7-OT3, SOCS5, MAP7, TMEM63A, ACAD10, SGIP1, PCNX1, CMKLR2, STC2, EBF1,
APCDD1L, ANK2, NFIB, C12orf43, SVIL, TSBP1-AS1, ARNT2, CCDC191, PPFIBP1, SATB2, GPC6, TTLL5, GNAQ, CENPP, DIP2C, CEP83, TNKS, SERGEF, ACE, VCL, CTNNBL1, PRPH2, ITGB3, MYO1E, CHD1L,
GUSBP5, TCF12, SLC66A3, MYO5A, FBXW4, ASPH, TENM2, CAND2, STAG2, KIAA1217, TET1, SIK3, NSD3, PDLIM7
